BRD-K09991945_GSK-3 Inhibitor II_A375_24.0_h_10.0_um
Homo sapiens, Harmonizome dataset LINCS L1000 CMAP Signatures of Differentially Expressed Genes for Small Molecules

Set type: small molecule perturbation
Association: gene-small molecule associations by differential expression of gene following small molecule perturbation
Measurement: gene expression by L1000 assay

Increased expression (89):
SKIC8 FBXL12 MAGEA3 S100A9 SLC38A1 GUSBP3 PYCR1 ABLIM1 PHGDH CDH11 SLC7A11 OXA1L CRABP1 TPBG NPY1R ZNF277 CEP15 DHRS2 ME2 COG5 ATF4 1060P11.3 PON3 NEBL ESR1
NUPR1 LAMP5 FGF13 ANK2 GCH1 RPL10 CRABP2 MCTS1 IGHM PTX3 TPD52L1 XPOT PPP1R3C CD36 TNNT1 TM4SF1 TNFAIP6 ARPP21 MAN1A1 NET1 USP25 GREM1 PEG3 CHI3L1 CXCL12
DLK1 DCN TRIB3 PMAIP1 IFI44 IFI44L HEPH KRT19 AZGP1 ITM2A DOK5 RGS4 ASNS CDC42EP3 SHMT2 COL1A1 STC2 S100A8 ALB RSL24D1 RABGGTB OGT THBS2 THBS1 PCK2
MTHFD2 DEFA4 PSAT1 ADIRF XIST INHBA ZFAND1 TPD52 XBP1 ASPN OAS1 S100P SFRP4 MUC16

Decreased expression (64):
- ACTB (actin beta)
- ADGRA3 (adhesion G protein-coupled receptor A3)
- ATP2B4 (ATPase plasma membrane Ca2+ transporting 4)
- BAD (BCL2 associated agonist of cell death)
- BASP1 (brain abundant membrane attached signal protein 1)
- BNIP3 (BCL2 interacting protein 3)
- BRD3 (bromodomain containing 3)
- CAV1 (caveolin 1)
- CAV2 (caveolin 2)
- COL4A2 (collagen type IV alpha 2 chain)
- COL6A1 (collagen type VI alpha 1 chain)
- CORO1A (coronin 1A)
- CP (ceruloplasmin)
- CTSB (cathepsin B)
- DDX3Y (DEAD-box helicase 3 Y-linked)
- DNAJB2 (DnaJ heat shock protein family (Hsp40) member B2)
- EZR (ezrin)
- FAM13A (family with sequence similarity 13 member A)
- FOXF1 (forkhead box F1)
- FOXO4 (forkhead box O4)
- FUCA1 (alpha-L-fucosidase 1)
- GALNT6 (polypeptide N-acetylgalactosaminyltransferase 6)
- GPX3 (glutathione peroxidase 3)
- H2AX (H2A.X variant histone)
- HEXIM1 (HEXIM P-TEFb complex subunit 1)
- HLA-DQA1 (major histocompatibility complex, class II, DQ alpha 1)
- IGFBP7 (insulin like growth factor binding protein 7)
- JADE2 (jade family PHD finger 2)
- KCNJ16 (potassium inwardly rectifying channel subfamily J member 16)
- LIMA1 (LIM domain and actin binding 1)
- MAP1B (microtubule associated protein 1B)
- MARCKSL1 (MARCKS like 1)
- MBOAT7 (membrane bound acylglycerophosphatidylinositol O-acyltransferase MBOAT7)
- MCAM (melanoma cell adhesion molecule)
- MOK (MOK protein kinase)
- MYH11 (myosin heavy chain 11)
- NKX3-1 (NK3 homeobox 1)
- NLRP2 (NLR family pyrin domain containing 2)
- PIK3CD (phosphatidylinositol-4,5-bisphosphate 3-kinase catalytic subunit delta)
- PRPF4 (pre-mRNA splicing tri-snRNP complex factor PRPF4)
- PTGS1 (prostaglandin-endoperoxide synthase 1)
- RALGDS (ral guanine nucleotide dissociation stimulator)
- REEP1 (receptor accessory protein 1)
- RHOB (ras homolog family member B)
- RNF167 (ring finger protein 167)
- RPS4Y1 (ribosomal protein S4 Y-linked 1)
- RPS6KA1 (ribosomal protein S6 kinase A1)
- S100A2 (S100 calcium binding protein A2)
- SLC16A3 (solute carrier family 16 member 3)
- SLC4A4 (solute carrier family 4 member 4)
- SPARCL1 (SPARC like 1)
- SRPX (sushi repeat containing protein X-linked)
- ST3GAL5 (ST3 beta-galactoside alpha-2,3-sialyltransferase 5)
- TGFA (transforming growth factor alpha)
- TKTL1 (transketolase like 1)
- TMEM255A (transmembrane protein 255A)
- TMX4 (thioredoxin related transmembrane protein 4)
- TNFSF10 (TNF superfamily member 10)
- TNS1 (tensin 1)
- TUBB4B (tubulin beta 4B class IVb)
- UGCG (UDP-glucose ceramide glucosyltransferase)
- VWA5A (von Willebrand factor A domain containing 5A)
- WFDC2 (WAP four-disulfide core domain 2)
- ZMYND8 (zinc finger MYND-type containing 8)
